Organism: Rattus norvegicus
Source: Enrichr library DrugMatrix
Set type: genes differentially expressed in rat or human cells and tissues after a compound
Resource: https://ntp.niehs.nih.gov/drugmatrix/

Up-regulated or higher (321):
A2m, Aadac, Abhd2, Acat1, Acox1, Acox2, Acsl4, Acsm2, Acss2, Adh4, Adhfe1, Adi1, Adora3, Adprs, Adtrp, Auh, Akap4, Akr7a3, Aldh6a1, Anapc11, Anapc5, Aox1, Ap2m1, Apcs, Apeh,
Apoa1, Araf, Arg1, Asgr1, Asgr2, Asns, Atp5f1c, Atp5f1d, Atp5mc1, Atp5mc3, Atp6v1c1, Baat, Bsg, C1s, C5l1, Cars1, Cavin3, Ccl22, Ccs, Cd3d, Cd63, Cdc42, Cdo1, Ces1c, Cideb,
Clcn1, Clec4f, Clu, Cmpk1, Coa5, Cope, Cops9, Cpq, Cpt1a, Crym, Csad, Csde1, Cth, Ctsc, Ctsh, Cxxc5, Cyp17a1, Cyp3a18, Cyp3a23-3a1, Dazap1, Decr1, Degs1, Dio1, Dmgdh, Dnajc3,
Dpys, Dram2, Ebp, Echs1, Eef1b2, Eif2s2, Eif3a, Eif4ebp1, Emc3, Enpp2, Ephx1, Erp29, Esd, Etf1, Exosc5, Fabp7, Fads1, Fads2, Farsb, Fbp1, Fetub, Fgb, Fkbp11, Fmo1, Fmo3,
G0s2, Gars1, Gch1, Gchfr, Gck, Gckr, Gclm, Gdi2, Gjb1, Glyatl2, Gne, Gnmt, Got2, Gspt1, Gsta2, Gstm1, Gsta3, Gtf2h5, Gys2, Hacl1, Hadh, Hadhb, Hao2, Hcfc1r1, Herpud1, Higd2a,
Hmgcs1, Hmgn1, Hnrnpk, Hpn, Hsd17b12, Hsd17b2, Iah1, Ibsp, Icam1, Idh3g, Idi1, Immt, Imp3, Itih3, Itih4, Kcnt1, Khk, Kmt2b, Kynu, Lamtor2, Lars1, Lcat, Ldha, Lgals8, Lias,
Lman1, Lrpprc, Lypla2, Maf1, Mag, Marchf6, Marf1, Masp2, Mat1a, Mbl1, Mecr, Mpc1, Mrpl16, Mrpl17, Mrpl43, Mrpl53, Mrps11, Mrps12, Mrps18b, Mrps23, Mrps35, Mrps9, Mst1, Mvk, Myadm,
Ncln, Ndufb10, Ndufb7, Ndufs7, Ninj1, Nipsnap1, Nipsnap3a, Nit2, Nlrp6, Npm1, Nr1i2, Nr2f6, Nudt21, Nudt4, Nupr1, Orm1, Osgin1, Oxa1l, P4hb, Pabir1, Paics, Pdk2, Pemt, Pfdn1, Pfkfb1,
Pgam1, Pgrmc1, Pigr, Plau, Plbd2, Plekha1, Plg, Plpp2, Pnpla2, Pnrc2, Pold4, Pole4, Polg, Polr2i, Popdc2, Ppm1a, Ppm1b, Prdx1, Proc, Psat1, Psma1, Psma6, Psmc5, Psmd13, Psmd3,
Psmd4, Psmd6, Psph, Ptgr1, Pxmp4, Rab11b, Rab5if, Rack1, Ran, Rarres2, Rbis, Rdh16, Rdh5, Retsat, Rexo2, RGD1563521, Rnf114, Rnf5, Rpl10, Rpl12, Rpl18, Rpl39, Rps10, Rps15, Rps19,
Rps20, Rps8, Rpsa, Rraga, Rrbp1, Sar1b, Sars1, Sccpdh, Scp2, Selenop, Selenow, Serf2, Serpina3c, Sert1, Sigmar1, Slc10a1, Slc19a2, Slc25a20, Slc37a4, Slc3a2, Slc66a2, Slc6a13, Smad5, Smim14, Snw1,
Snx24, Snx3, Sod1, Spp2, Sqor, Ssna1, Steap3, Stmn1, Stmp1, Stradb, SULT1C1, Sult2a1, Tacr1, Taldo1, Tars1, Terf2ip, Tigar, Timm17b, Timm23, Tmem147, Tmem176a, Tmem205, Tmem53, Tomm22, Tpt1,
Tram1, Trappc1, Trim28, Trir, Tsen34, Tspan12, Tuba1b, Ube2z, Ubqln1, Ugdh, Ugt2b15, Upb1, Usp5, Vegfa, Vps29, Vtn, Wbp2, Yars1, Ypel3, Ywhah

Down-regulated or lower (279):
Abcb6, Abcc6, Acaa1b, Acaa2, Acad8, Acadl, Acadvl, Acly, Acp2, Acsl1, Acta2, Adamts1, Adh1c, Adra2b, Ahcy, Akr1c14, Akr1d1, Alb, Aldh3a2, Amfr, Apoa2, Apoa5, Apoc1, Apoe, Asic3,
Tat, Atp13a1, Atp5f1a, Atp5mc2, Atp5po, Avpr1a, Babam2, Bach1, Banf1, Bckdhb, Bola1, Bzw1, C1qa, C1qb, C4bpb, C9, Ccl6, Cd14, Cd302, Cd74, Cd8b, Cdc50a, Cdv3l1, Cfi, Chpt1,
Chrac1, Cisd1, Cisd3, Clk4, Clpx, Cmbl, Cmc1, Comt, Cp, Cpb2, Creld2, Crem, Ctss, Cxcl12, Cyb5a, Cyp1a2, Cyp2a2, Cyp2c11, Cyp2c22, Cyp2c6, Cyp2e1, Cyp2f4, Cyp7a1, Dab2ip, Dcxr,
Dmac1, Dnajc15, Dnase1l3, Uox, Dpyd, Dusp2, Dusp3, Ece1, Echdc2, Eif4g2, Enpep, F10, Fabp1, Fasn, Fbxw5, Fcna, Fmo5, Ftcd, Fth1, G6pc1, Gbe1, Gc, Gjd2, Gldc, Glod5,
Gpat4, Gpha2, Gstt3, Haao, Hhex, Hmga2, Hnrnpm, Hp, Hsd17b10, HSD3B, Hspa5, Hspb8, Hspe1, Id2, Insig2, Insyn1, Ip6k1, Isca2, Jagn1, Jtb, Kansl1l, Kat2b, Katnbl1, Kcna2, Kdelr2,
Pnp, Lamp1, Ldhal1, Lmbrd1, LOC302085, Ltap1, Lyve1, Macrod1, Macroh2a1, Maob, Map2k5, Mgat4b, Mrpl15, Mrpl28, Mrps5, Msmo1, Mtarc1, Mtor, Mxd4, Myd88, Napa, Ndufaf8, Ndufb8, Nedd8, Nfe2l2,
Nherf1, Nme2, Nnt, Nomo1, Notch2, Npc2, Nr1h3, Nr1h4, Nrep, Nsdhl, Nudt7, Os9, Papss2, Pck1, Pdia3, Pdia4, Pecr, Pgap6, Pgk1, Phlda3, Pitpnb, Pkdcc, Pklr, Plaat3, Polr2g,
Pon1, Ppa1, Ppif, Ppp1r3c, Prdx2, Prph, Psma4, Psma5, Psmb3, Psmb7, Psmc1, Psmc2, Psmc4, Psme1, Psmg1, Pts, Puf60, Qprt, Rab11a, Rab38, Rbm25l1, Rbm8a, Rbp1, Rbpms2, Rcl1,
RGD1561181, RGD1564906, RGD1565157, RGD1565889, Rnase4, Rnls, Rnpep, Rpl10a, Rpl23, Rpl32, Rpl35a, Rpl6, Rps11, Rps17, Rps3a, Rps6, Rrp7a, RT1-Da, Scarb1, Sdf2l1, Sec63, Sephs2, Serpina10, Serpina3m, Serpina3n,
Serpind1, Serping1, Shmt2, Slc22a18, Slc25a25, Slc25a30, Slc27a2, Slco2b1, Slpi, Snrnp25, Snrpel1, Sparc, Spcs3, Sptbn1, Srd5a1, Srsf5, Stac3, Stat2, Stt3b, Sult1a1, Sult1e1, Sumo3, Swi5, Tbca, Tcp1,
Tent2, Tle5, Tmed7, Tmed9, Tmem14c, Tmem150a, Tmem256, Tmem97, Tmpo, Tob2, Tprg1l, Trnt1, Tsku, Tst, Txn1, Txnip, Tyrobp, Ugp2, Uqcrc2, Urah, Urod, Use1, Uso1, Vkorc1, Vps51,
Yrdc, Ythdf3, Zfp36l1, Znrf1

Gene list: Busulfan-9 mg/kg in Corn Oil-Rat-Liver-1d
